CPC006 HEPG2 6H-BRD-K66792149-11.1
Homo sapiens, Enrichr library LINCS L1000 Chem Pert

Set type: genes differentially expressed after treatment with a drug or compound
Resource: https://clue.io/

Up-regulated or higher (107):
- AAK1 (AP2 associated kinase 1)
- AASS (aminoadipate-semialdehyde synthase)
- ACSBG1 (acyl-CoA synthetase bubblegum family member 1)
- ACTL7B (actin like 7B)
- ADAMTS7 (ADAM metallopeptidase with thrombospondin type 1 motif 7)
- ADH5 (alcohol dehydrogenase 5 (class III), chi polypeptide)
- ADRA1A (adrenoceptor alpha 1A)
- ADRA2A (adrenoceptor alpha 2A)
- AHNAK (AHNAK nucleoprotein)
- AKR1B1 (aldo-keto reductase family 1 member B)
- ALDH3A1 (aldehyde dehydrogenase 3 family member A1)
- ALDOB (aldolase, fructose-bisphosphate B)
- ALX3 (ALX homeobox 3)
- AMDHD2 (amidohydrolase domain containing 2)
- AOX1 (aldehyde oxidase 1)
- AP1M2 (adaptor related protein complex 1 subunit mu 2)
- APOE (apolipoprotein E)
- AQP1 (aquaporin 1 (Colton blood group))
- ARHGAP33 (Rho GTPase activating protein 33)
- ARHGAP35 (Rho GTPase activating protein 35)
- ARL6IP1 (ARL6 interacting reticulophagy regulator 1)
- ARRB2 (arrestin beta 2)
- ATP11A (ATPase phospholipid transporting 11A)
- ATP1A1 (ATPase Na+/K+ transporting subunit alpha 1)
- ATP2B1 (ATPase plasma membrane Ca2+ transporting 1)
- ATP2B3 (ATPase plasma membrane Ca2+ transporting 3)
- ATP2C1 (ATPase secretory pathway Ca2+ transporting 1)
- BCKDK (branched chain keto acid dehydrogenase kinase)
- BCLAF1 (BCL2 associated transcription factor 1)
- BLVRB (biliverdin reductase B)
- BNC2 (basonuclin zinc finger protein 2)
- C11orf71 (chromosome 11 open reading frame 71)
- CACNG4 (calcium voltage-gated channel auxiliary subunit gamma 4)
- CACNG5 (calcium voltage-gated channel auxiliary subunit gamma 5)
- CALU (calumenin)
- CAPG (capping actin protein, gelsolin like)
- CARMIL1 (capping protein regulator and myosin 1 linker 1)
- CBX3 (chromobox 3)
- CCDC59 (coiled-coil domain containing 59)
- CCR9 (C-C motif chemokine receptor 9)
- CDC40 (cell division cycle 40)
- CDH3 (cadherin 3)
- CENPS (centromere protein S)
- CEP72 (centrosomal protein 72)
- CEP76 (centrosomal protein 76)
- CHD8 (chromodomain helicase DNA binding protein 8)
- CHMP1B (charged multivesicular body protein 1B)
- CLDN7 (claudin 7)
- CNPY2 (canopy FGF signaling regulator 2)
- COPZ2 (coat protein complex I subunit zeta 2)
- CREB1 (cAMP responsive element binding protein 1)
- CTNNAL1 (catenin alpha like 1)
- CYLD (CYLD lysine 63 deubiquitinase)
- DGCR11 (DiGeorge syndrome critical region gene 11)
- DKK3 (dickkopf Wnt signaling pathway inhibitor 3)
- DNAH6 (dynein axonemal heavy chain 6)
- DNAI2 (dynein axonemal intermediate chain 2)
- DNAJB4 (DnaJ heat shock protein family (Hsp40) member B4)
- DNTTIP2 (deoxynucleotidyltransferase terminal interacting protein 2)
- DTL (denticleless E3 ubiquitin protein ligase adapter)
- EIF1AX (eukaryotic translation initiation factor 1A X-linked)
- EIF4B (eukaryotic translation initiation factor 4B)
- EN1 (engrailed homeobox 1)
- ENDOU (endonuclease, poly(U) specific)
- EPB41L2 (erythrocyte membrane protein band 4.1 like 2)
- FAIM (Fas apoptotic inhibitory molecule)
- FAM149B1 (family with sequence similarity 149 member B1)
- FBXL12 (F-box and leucine rich repeat protein 12)
- FDFT1 (farnesyl-diphosphate farnesyltransferase 1)
- FOXC2 (forkhead box C2)
- GLP2R (glucagon like peptide 2 receptor)
- GPATCH1 (G-patch domain containing 1)
- HEBP1 (heme binding protein 1)
- HEMK1 (HemK methyltransferase 1, mitochondrial release factors N(5)-glutamine)
- HLF (HLF transcription factor, PAR bZIP family member)
- HLTF (helicase like transcription factor)
- HNF4G (hepatocyte nuclear factor 4 gamma)
- HNRNPAB (heterogeneous nuclear ribonucleoprotein A/B)
- HOMER2 (homer scaffold protein 2)
- HOXA1 (homeobox A1)
- IL16 (interleukin 16)
- JPT2 (Jupiter microtubule associated homolog 2)
- KIF5C (kinesin family member 5C)
- LAP3 (leucine aminopeptidase 3)
- MSX1 (msh homeobox 1)
- NABP1 (nucleic acid binding protein 1)
- NOSIP (nitric oxide synthase interacting protein)
- NPBWR2 (neuropeptides B and W receptor 2)
- PKP3 (plakophilin 3)
- PMP22 (peripheral myelin protein 22)
- PRCP (prolylcarboxypeptidase)
- PTK2B (protein tyrosine kinase 2 beta)
- RAC2 (Rac family small GTPase 2)
- RAP1GAP (RAP1 GTPase activating protein)
- REEP5 (receptor accessory protein 5)
- SH3BP5 (SH3 domain binding protein 5)
- SLC5A6 (solute carrier family 5 member 6)
- SMNDC1 (survival motor neuron domain containing 1)
- STX1A (syntaxin 1A)
- SYNGR3 (synaptogyrin 3)
- TBC1D1 (TBC1 domain family member 1)
- TOMM70 (translocase of outer mitochondrial membrane 70)
- UBQLN2 (ubiquilin 2)
- UTP14A (UTP14A small subunit processome component)
- YJU2 (YJU2 splicing factor homolog)
- ZNF148 (zinc finger protein 148)
- ZWILCH (zwilch kinetochore protein)

Down-regulated or lower (35):
CYP2W1, NBR1, GNG5, SRGN, PLXNA1, MEIS3P1, RNASEH2A, BMAL1, APOBEC3G, ECEL1, ATP8B2, ARTN, PFKL, RFPL2, AMOT, ISL1, SIKE1, DDX19A, CCL22, CTTN, ADK, MTMR7, RPL18, CDK10, OXCT1,
NCR3, ICAM3, MAP2K2, SSTR3, EGFR, AKR1C1, ABCC5, ERG, SLC22A1, COMMD8
